Gene list: BRD-K92107474_-666_MCF7_6.0_h_10.0_um
Species: Homo sapiens
Database: Harmonizome dataset LINCS L1000 CMAP Signatures of Differentially Expressed Genes for Small Molecules
Set type: small molecule perturbation
Association: gene-small molecule associations by differential expression of gene following small molecule perturbation
Measurement: gene expression by L1000 assay

Increased expression (38):
- SMARCA1 (SNF2 related chromatin remodeling ATPase 1)
- IMPDH2 (inosine monophosphate dehydrogenase 2)
- EGR3 (early growth response 3)
- NKX3-1 (NK3 homeobox 1)
- SORD (sorbitol dehydrogenase)
- ABCC4 (ATP binding cassette subfamily C member 4 (PEL blood group))
- NID2 (nidogen 2)
- ATP6V1D (ATPase H+ transporting V1 subunit D)
- COL11A1 (collagen type XI alpha 1 chain)
- COL1A1 (collagen type I alpha 1 chain)
- ZNF331 (zinc finger protein 331)
- SLC2A1 (solute carrier family 2 member 1)
- STEAP1 (STEAP family member 1)
- AUTS2 (activator of transcription and developmental regulator AUTS2)
- RDH11 (retinol dehydrogenase 11)
- TSPAN5 (tetraspanin 5)
- FOXO1 (forkhead box O1)
- CCL20 (C-C motif chemokine ligand 20)
- 1060P11.3
- NT5E (5'-nucleotidase ecto)
- TFPI2 (tissue factor pathway inhibitor 2)
- ALOX5 (arachidonate 5-lipoxygenase)
- BIRC3 (baculoviral IAP repeat containing 3)
- HMGCS2 (3-hydroxy-3-methylglutaryl-CoA synthase 2)
- NR4A2 (nuclear receptor subfamily 4 group A member 2)
- SCGB1D2 (secretoglobin family 1D member 2)
- THY1 (Thy-1 cell surface antigen)
- FN1 (fibronectin 1)
- B4GALT1 (beta-1,4-galactosyltransferase 1)
- MMP9 (matrix metallopeptidase 9)
- AZGP1 (alpha-2-glycoprotein 1, zinc-binding)
- DCN (decorin)
- TIPARP (TCDD inducible poly(ADP-ribose) polymerase)
- RBP4 (retinol binding protein 4)
- HMOX1 (heme oxygenase 1)
- TNFAIP3 (TNF alpha induced protein 3)
- ALDH1A2 (aldehyde dehydrogenase 1 family member A2)
- LEF1 (lymphoid enhancer binding factor 1)

Decreased expression (47):
ACTB, ADAMDEC1, AHR, BASP1, BEX1, CD58, CES2, CHEK1, CLTB, CSTA, DSC2, EIF5, EPAS1, EXT1, FABP5, HEPH, HMGCS1, JPT1, KIF14, KRAS, KRT6B, LYZ, MAFB, MAPK6, NHERF1,
NOL3, NXT2, OLFM4, PALLD, PLAC8, PPIC, PTEN, PTGER4, PXMP2, RALGDS, REG1A, REG3A, RRP12, RXYLT1, SERPINB1, SERPINB5, SRC, STK38L, SUB1, SUPV3L1, TACC2, TM4SF1
